Organism: Homo sapiens
Source: Enrichr library LINCS L1000 Chem Pert Consensus Sigs
Set type: genes differentially expressed after treatment with a drug or compound
Resource: https://maayanlab.cloud/sigcom-lincs/#/Download

Up-regulated or higher (246):
KLF2, TDG, NAP1L3, HNRNPU, RRS1, ZNF551, NTS, GYG1, CCR2, DPPA4, FABP7, POSTN, HNMT, ARHGAP6, IGFBP5, GPC3, TLR4, DUSP1, CD38, PBX1, GRB14, CDCA4, CAPN6, IGFBP1, TYRP1,
QKI, YTHDF1, HEY2, EREG, ASPM, PHKA1, NANOG, MATN2, ALCAM, PIK3C2B, CDH2, SMS, QPCT, IDO1, GATM, FMO1, OGN, APOA2, PSMD2, GLDC, ERAP2, IKZF1, IMPA2, UGT2B28, FASTKD5,
FGB, GPI, HNRNPAB, PAH, ZNF217, LIN28A, AKAP12, TMPRSS11E, CUX1, ALDH3B2, SFRP1, ABCC5, FGG, HMGN3, AHNAK, SLC17A3, CXCL12, BLNK, TM7SF2, FAM222B, BBOX1, BMP7, USP13, SALL1, ENPP4,
CADM1, NR1H4, GNA14, FAM149A, CCN2, RPS4Y1, EIF5A, CDC25A, CSF2RB, MT1E, SPOCK1, NETO2, IRF4, CSGALNACT1, DKK1, ECHS1, THAP11, LGR4, ANK3, HSPB8, HLF, NPY1R, WWTR1, KCNJ16, GPD1L,
NEK2, HNRNPD, LSM6, CFI, NAE1, CDC20, ZC3H4, MYO5C, PLOD2, NEBL, MGP, SCD5, ZNF586, PDZK1, UBE2G2, NAP1L2, PWP1, DDAH1, TNFSF10, AHSG, FOSB, THBS1, GATA3, GAS2, CYP4B1,
CTSA, HOXC6, RDH14, MTCL1, MCOLN1, BEX1, NFASC, AOX1, COL14A1, PCP4, CTNNBL1, HLA-DPB1, ALDH2, UCHL1, HOMER2, CBFB, DHDDS, PALMD, ATP6V0E2, CHIC2, ANK2, SERPINB3, ASPN, NEFM, FLI1,
HAT1, PPIF, DEPTOR, SRC, PCDH9, COL4A3, SERPINB9, TOR1A, GPX3, AP2M1, POLE2, BGN, GSPT2, CD302, ALDH8A1, DLK1, SLC47A1, CPVL, FHL1, GALNT11, SAMM50, PHLDA1, HELLS, NDN, SERPINB4,
RASA4, FLG, ACAT1, MYL9, CRIP1, SLC16A4, SNRPE, DNMT3B, CLU, GREB1, IKBKE, DCLK1, EMP2, SLC2A10, NID1, GPR171, SEMA6A, FCER1A, MT1F, TRIM24, SEPHS1, EPHX1, VCAN, LDHB, TMX4,
ALAD, DIXDC1, MCCC1, BARD1, CDH1, SEC11A, RBP1, SAA4, BAZ1B, ZNF107, SMARCA1, IRX5, TRAPPC2, SEMA4C, TFPI2, BDNF, NAV2, LAPTM4B, FMO3, PBX3, PDLIM5, OXA1L, NUP85, PPP2R1B, NOTCH2,
TFPI, COQ8A, CD4, SCUBE2, P3H2, ARL4A, AKIRIN1, DMD, FBLN5, PRR11, ZNF264, FGA, ADGRG6, KIF11, ADAM19, ZNF512B, DCPH1, SLC35E3, TSPYL5, MGLL, JPT2

Down-regulated or lower (248):
LSM5, AKR1B10, MARCKS, MRPS16, PMP22, ADAMDEC1, CCNB1, TYROBP, PLA2G2A, COL6A2, ASNS, SLC2A5, SPON1, RARRES1, CCND2, HMOX1, MYRF, AKR1C3, FAH, MISP, VEGFA, LCN2, CFD, MXRA7, COG5,
SOX9, TNNT1, SLC12A2, ISG15, SLC1A3, ASS1, RIN2, PSMB9, SMYD3, IFI27, AKR1C1, LGALS3, RNF19A, MME, SELENOW, RPL39L, WDR7, IL17RB, SCG5, SERPINF1, CDK2AP2, PLAU, SLC39A4, CHI3L1, REG1A,
ADAM9, MXRA5, PRKCH, ELL2, SNX13, LIMA1, GNA15, NELL2, FEZ1, S100A9, C1QB, SERPINH1, COX7B, PPARG, C1S, PIP, LPL, TWF1, F3, HSPA8, SCGB2A1, GOLM1, SNX11, ITM2C, SRGN,
VAT1, FTH1, PAM, STN1, KRT23, ALOX5AP, IFI30, DDIT4, DDIT3, RGS2, MMD, WASF1, BASP1, CAMK2N1, CA2, DSE, ALAS2, IFRD1, DHRS3, FOXF2, VPS72, SERPING1, CFB, IGFBP2, COL17A1,
CLCA1, TPM4, MAP7, C3, LY96, CTSE, PERP, STX3, PLEKHM1, BIK, IRS2, NDRG1, PLGRKT, PIK3CA, SNX3, CTSK, SLC38A1, YBX3, SCGB1D2, FNDC3A, AHR, WSB1, BSG, NT5E, TRIM2,
RAB32, PDIA4, SCARB2, SLC39A8, TPST2, GSDMB, RETN, FCGBP, DEPP1, SST, DEFA5, CHN1, TSC22D1, CANT1, KCTD12, LGALS1, CCDC86, GJA1, KRT17, ARID5B, CXCL13, MUC4, CKS2, CEMIP, EHF,
RAP2A, TMEM100, GRB7, LGALS4, IFI16, MYO1D, SULT1A1, MUC16, LTBP3, RGCC, WASL, CEP57, JMJD6, KLK10, MMP7, REG1B, IFI44L, DNM1L, ITGB4, LYST, MSMO1, CYB5A, CXCL8, SCGB2A2, BACE2,
CYB5R2, PPFIA1, VSIG4, ETHE1, SLC4A1, KRT14, SLC38A2, PTPRO, ACTN1, MANF, BLVRB, EMP1, PLVAP, PLTP, ADA, KRT18, RABAC1, TRIM29, CASP7, DNAJB9, PCK1, MMP9, S100A14, OLFML2B, KLF5,
SPRY1, AZGP1, ELF4, TNFAIP6, DYNLT1, TMPRSS3, SLPI, IL32, PLEK2, S100P, CD79A, TREM2, GALNT6, ARNT2, AHSP, TMPRSS4, IFITM1, JUP, AKR1C2, BTG3, KLK5, TYMS, TPSAB1, IFT20, SSR4,
GALNT7, CD163, IFI6, PGGHG, CXCL10, MSLN, CD14, IRF7, MUC5B, GABRE, UQCR11, FSCN1, OPTN, MTERF3, CLDN7, GCLM, LTF, ADM, NUPR1, SNAI2, HERPUD1, PCNA, ADH5

Gene set: Ampicillin
